Gene set: AF-19-KN63_0.01uM
Species: Homo sapiens
Database: Harmonizome dataset NIBR DRUG-seq U2OS MoA Box Gene Expression Profiles
Description: Dose=0.01uM, Atosiban, Oxytocin (OT) Antagonists targeting AVPR1A, OXTR (Novartis, 5311010)
Link: https://pubchem.ncbi.nlm.nih.gov/compound/5311010
Set type: drug perturbation
Association: gene-drug perturbation associations by differential expression of gene following drug perturbation
Measurement: gene expression by RNA-seq

Increased expression (7):
- RPL31 (ribosomal protein L31)
- PPDPF (pancreatic progenitor cell differentiation and proliferation factor)
- SH3BP4 (SH3 domain binding protein 4)
- LSM7 (LSM7 homolog, U6 small nuclear RNA and mRNA degradation associated)
- UPP1 (uridine phosphorylase 1)
- LGALS1 (galectin 1)
- RPL35 (ribosomal protein L35)

Decreased expression (11):
- DNAAF5 (dynein axonemal assembly factor 5)
- TMEM39B (transmembrane protein 39B)
- APH1A (aph-1A gamma-secretase subunit)
- DPP3 (dipeptidyl peptidase 3)
- LANCL1 (LanC like glutathione S-transferase 1)
- LYPD1 (LY6/PLAUR domain containing 1)
- MRGBP (MRG domain binding protein)
- MYBBP1A (MYB binding protein 1a)
- PSMD13 (proteasome 26S subunit, non-ATPase 13)
- CFAP298 (cilia and flagella associated protein 298)
- TM9SF4 (transmembrane 9 superfamily member 4)
